Gene list: CDH1
Species: Homo sapiens
Database: Harmonizome dataset CM4AI KOLF21J CRISPRi Gene Perturbation Atlas
Description: cadherin 1, type 1, E-cadherin (epithelial). This gene is a classical cadherin from the cadherin superfamily. The encoded protein is a calcium dependent cell-cell adhesion glycoprotein comprised of five extracellular cadherin repeats, a transmembrane region and a highly conserved cytoplasmic tail. Mutations in this gene are correlated with gastric, breast, colorectal, thyroid and ovarian cancer. Loss of function is thought to contribute to progression in cancer by increasing proliferation, invasion, and/or metastasis. The ectodomain of this protein mediates bacterial adhesion to mammalian cells and the cytoplasmic domain is required for internalization. Identified transcript variants arise from mutation at consensus splice sites. [provided by RefSeq, Jul 2008] (NCBI Entrez Gene Database, 999)
Set type: gene perturbation
Association: gene-gene perturbation associations by differential expression of gene A following perturbation of gene B
Measurement: gene expression by RNA-seq

Increased expression (212):
DNASE1L2, ADH1A, TLX3, ASPA, PLXNB3, GIMAP4, SPINT3, MNS1, CXCL8, KATNA1, TUBB1, SIGLEC7, DRAP1, PDYN, IER2, MYBPC3, ZBTB45, C8orf48, MTTP, DSG3, SLC22A13, LYVE1, SPP2, SMIM5, CD69,
PGA5, CYP4B1, HIGD1C, ANKRD30B, CD226, DEFB126, LPO, OR4M2, CEACAM20, SLC10A6, CFAP54, NMUR2, TTLL8, ACVRL1, LRRC61, MRPS34, BMP3, BMP5, CPLX1, OVCH1, MPP4, CKAP2L, FGL2, C3orf85, OR6F1,
NEURL3, MYL10, TSPAN9, TSPAN8, ACE2, BARX2, MS4A13, GSC, OR2T8, TYROBP, SLC7A13, FAM240A, CPNE8-AS1, H2BC8, GSTT4, NFILZ, PLPPR1, TCEAL9, SLURP2, H2BC1, S100G, TFEC, DNASE2B, NTRK1, COX4I2,
CAMKV, PLEKHG7, MYBPHL, NR1H4, ZBTB5, ZNF503, OR52H1, MS4A6E, KLHL35, CES1, CXCL16, OR2AT4, C10orf67, HPR, GHSR, CLEC3A, IL12RB1, PTTG2, FRMD7, SPINK4, PSG6, OR8J1, GLT1D1, KCNA1, ERICH6B,
AQP3, ADGRA1, EDN2, SLC13A2, PALMD, PCDHGB1, PCDHGB4, MORC1, BMX, HS3ST6, HLA-DQA2, HSF4, IL12A, SERINC4, TCP11X1, APOC4, OR52N5, SOSTDC1, CD27, TMPPE, PRH2, PRSS38, SPHKAP, SIGLEC16, TF,
MNDA, OR13G1, SLC4A1, NKX6-2, HRCT1, PPP1R14C, CARS2, FAIM2, ACLY, GOLGA8K, FUT1, CD80, REN, MSLN, LRRC31, SPRYD7, HTR4, SLC36A2, TMPRSS13, TEX38, CLCNKB, IFNK, FRMPD1, TGM3, SLX1A,
PF4V1, BTG4, LGALS9C, EPX, SRD5A2, PRSS54, FZD1, CDH2, TBC1D28, POTEI, SLITRK1, FGFR4, WNT3, LRP2BP, H2AC14, S100Z, VPS39, NAT2, ARHGEF16, TRAPPC2L, H4C11, PPP2R1B, ADAP1, POLE4, ANKS3,
CD83, MEX3D, ZSCAN31, ARG2, FRK, SLCO1C1, UTP18, KDM4D, VSIG10L, GFPT2, DUS4L, ACTB, CCDC22, NTMT2, TMEM37, WDR1, GNB1L, PLCD1, TST, TSPAN10, ZBTB38, TARS1, AHSP, NBPF1, DCTN4,
NTMT1, BUD13, CPSF1, ETF1, EIF4A1, FBN3, GLS, KDM1B, MRPL17, GTF2H4, TRIM13, SRSF10

Decreased expression (96):
ANKRD42-DT, HBZ, IL2RB, PLA2G10, RAB36, EYA4, NLRP3, MMP16, PGM5, MSH4, MUSK, FSTL1, C5AR1, LCN10, GIP, MS4A4A, ACP7, PLPP4, EPOP, GPR34, ACSL5, S100B, CAPN14, ZNF98, ARHGDIG,
SMOC1, CDH1, ZNF492, RPA4, INSC, SHOX2, HERC3, PLD1, CYS1, SLC29A1, GPRC6A, NOTCH4, TBC1D10C, SEZ6L, UPK1A, CTSL, CD70, TNFRSF18, FAM209B, PEX1, ZBTB7C, KRABD4, RASGRF2, NAA30, PARP14,
TLN1, TRIM58, ZNF608, SFSWAP, SOS1, LY75, KCTD2, TOGARAM2, PLEKHN1, ADM5, RNF227, TERF1, CYFIP1, MAPK6, SALL2, PDE7A, PBX4, DCAKD, FAABTP, RFTN1, DNAJC21, DBNDD2, OPA3, TMEM170A, PCDHGA7,
PTPN18, ZNF589, TMEM61, EGFL8, SGMS2, ZC3H12C, ANKRD16, PABPC1, CAMKMT, ZNF470, SLCO3A1, COBLL1, KDM5A, CCDC196, RAB9B, MTURN, PSTPIP1, LDB3, ZSWIM1, KCNG2, MARK1
